Organism: Mus musculus (genes given as human orthologs)
Source: Harmonizome dataset RummaGEO Gene Perturbation Signatures
Set type: gene perturbation
Association: gene-gene perturbation associations by differential expression of genes across RNA-seq samples from NCBI GEO
Measurement: gene expression by RNA-seq

Increased expression (85):
- TACR1 (tachykinin receptor 1)
- UNC5CL (unc-5 family C-terminal like)
- TINF2 (TERF1 interacting nuclear factor 2)
- RAB3D (RAB3D, member RAS oncogene family)
- SH3TC1 (SH3 domain and tetratricopeptide repeats 1)
- KATNAL1 (katanin catalytic subunit A1 like 1)
- IL10RA (interleukin 10 receptor subunit alpha)
- RENBP (renin binding protein)
- RSU1 (Ras suppressor protein 1)
- CASTOR1 (cytosolic arginine sensor for mTORC1 subunit 1)
- ETV5 (ETS variant transcription factor 5)
- DCP1B (decapping mRNA 1B)
- ARL4D (ARF like GTPase 4D)
- TMEM176B (transmembrane protein 176B)
- UNC93B1 (unc-93B1 regulator of TLR signaling)
- GRHPR (glyoxylate and hydroxypyruvate reductase)
- CARD19 (caspase recruitment domain family member 19)
- MIMS2 (mitochondrial inner membrane structural 2)
- GPR160 (G protein-coupled receptor 160)
- RASGRF2 (Ras protein specific guanine nucleotide releasing factor 2)
- ZSCAN2 (zinc finger and SCAN domain containing 2)
- ACADVL (acyl-CoA dehydrogenase very long chain)
- CD79B (CD79b molecule)
- POLR3GL (RNA polymerase III subunit GL)
- IGSF8 (immunoglobulin superfamily member 8)
- MAP1LC3A (microtubule associated protein 1 light chain 3 alpha)
- GALNT10 (polypeptide N-acetylgalactosaminyltransferase 10)
- NADK (NAD kinase)
- RIPOR3 (RIPOR family member 3)
- FAM53A (family with sequence similarity 53 member A)
- HAUS4 (HAUS augmin like complex subunit 4)
- IDH2 (isocitrate dehydrogenase (NADP(+)) 2)
- MOSMO (modulator of smoothened)
- PLCB2 (phospholipase C beta 2)
- MYLIP (myosin regulatory light chain interacting protein)
- HAUS5 (HAUS augmin like complex subunit 5)
- FCGRT (Fc gamma receptor and transporter)
- KLF11 (KLF transcription factor 11)
- ACVR2B (activin A receptor type 2B)
- ABI3 (ABI family member 3)
- FLOT1 (flotillin 1)
- MISO1 (mitochondrial inner membrane subdomain organizer 1)
- IL10RB (interleukin 10 receptor subunit beta)
- MTM1 (myotubularin 1)
- TCN2 (transcobalamin 2)
- PPP1R15A (protein phosphatase 1 regulatory subunit 15A)
- ZNF768 (zinc finger protein 768)
- ACADSB (acyl-CoA dehydrogenase short/branched chain)
- PPM1D (protein phosphatase, Mg2+/Mn2+ dependent 1D)
- TMEM82 (transmembrane protein 82)
- NAAA (N-acylethanolamine acid amidase)
- SCP2 (sterol carrier protein 2)
- GNGT2 (G protein subunit gamma transducin 2)
- KLK8 (kallikrein related peptidase 8)
- TMEM95 (transmembrane protein 95)
- EMP1 (epithelial membrane protein 1)
- PCYOX1 (prenylcysteine oxidase 1)
- C1QTNF6 (C1q and TNF related 6)
- MRGPRE (MAS related GPR family member E)
- ORMDL3 (ORMDL sphingolipid biosynthesis regulator 3)
- ANGPTL4 (angiopoietin like 4)
- ARSA (arylsulfatase A)
- TMEM176A (transmembrane protein 176A)
- VKORC1L1 (vitamin K epoxide reductase complex subunit 1L1)
- PDE6D (phosphodiesterase 6D)
- COLEC12 (collectin subfamily member 12)
- BMF (Bcl2 modifying factor)
- LFNG (LFNG O-fucosylpeptide 3-beta-N-acetylglucosaminyltransferase)
- PLIN2 (perilipin 2)
- AGTRAP (angiotensin II receptor associated protein)
- TOR2A (torsin family 2 member A)
- GPR137B (G protein-coupled receptor 137B)
- DOK2 (docking protein 2)
- NR1D2 (nuclear receptor subfamily 1 group D member 2)
- CLTB (clathrin light chain B)
- ASS1 (argininosuccinate synthase 1)
- CLN6 (CLN6 transmembrane ER protein)
- GTF2I (general transcription factor IIi)
- OAT (ornithine aminotransferase)
- MR1 (major histocompatibility complex, class I-related)
- EVA1C (eva-1 homolog C)
- AGPAT2 (1-acylglycerol-3-phosphate O-acyltransferase 2)
- NELFB (negative elongation factor complex member B)
- PGP (phosphoglycolate phosphatase)
- TXNIP (thioredoxin interacting protein)

Decreased expression (94):
HNRNPA1, ITM2A, HTR1B, GPR174, ETF1, CYP4V2, STK17B, KCTD17, CEP85L, CRMP1, DDI2, SRSF1, BLMH, FAM124B, SERPINI1, EDEM1, MTHFD2, EPOP, RORC, SUB1, USHBP1, CORO2A, RAB39B, CFL1, LYSMD2,
PERP, PTPRK, TSPAN7, HMGA2, DNAL1, WLS, P2RY12, RABGAP1L, TP73, GCK, GALE, TRIM59, STMN2, P2RY13, NEBL, EDIL3, TWIST1, FMN1, CROT, RAB8B, RIPK3, PFN1, SLC4A4, AKT3, YAF2,
PLOD2, DNAJA4, PRELID1, CD247, CD226, CIMIP4, CAMK4, BPNT2, ACRV1, TRA2B, ACOT9, TTC9C, WDR1, SYNGR3, DNAJB6, CCNYL1, CEPT1, MTPN, NDNF, GCAT, CAMSAP3, AP3S1, VAX2, DPYSL3, BIK,
STK35, C8orf48, TRMU, SLC30A4, TNFRSF25, ENPP2, KLHDC1, TRPS1, CCDC50, CD6, GPLD1, TRPV4, LRRC17, RYK, SELENOI, SFMBT2, MANSC1, ARL6IP1, PFN2

Gene list: GSE85302_4_v_1_kat6a_mouse
wild type klrg1 low background strain c57bl/6 infection infected cd8+ cells vs kat6a ko klrg1 background strain c57bl/6 knock infection infected cd8+ cells (RummaGEO, )
Study: GSE85302
Link: https://rummageo.com/term-search?q=GSE85302
